Organism: Homo sapiens
Source: Enrichr library LINCS L1000 Chem Pert Consensus Sigs
Set type: genes differentially expressed after treatment with a drug or compound
Resource: https://maayanlab.cloud/sigcom-lincs/#/Download

Up-regulated or higher (249):
ABCA8 ACTA2 ACYP2 ADGRG2 ADH1B ADH5 ADIRF ADO AGT AGTR1 AKAP7 ALG5 ANPEP AOC1 APIP AQP1 AQP3 ASS1 ATG3 ATP1A2 ATP5F1C BAALC BAG2 BCAT1 BST2
C1D C3 C7 CASP1 CBR3 CCNB1 CD200 CD53 CD69 CDH2 CDKN3 CDO1 CEACAM1 CEACAM5 CEMIP CFB CFI CGRRF1 CHL1 CHN2 CKAP2 CKS2 CLIC5 CNIH1 COL3A1
COX5B COX7A1 COX7A2 COX7B CRIPT CRYZ CSRP1 CTPS1 CXCL14 CYTL1 DCN DDX39A DHFR DMD DNMT3A DOK5 EAPP ECM2 EIF2S3 ELOVL2 EPYC ERAP2 EVI2A FABP1 FAR2
FBXO11 FGF1 FGFBP1 GAS1 GGH GIN1 GMFB GOLT1B GPM6B GPX2 GPX7 GSTO1 GTF3A HBB HOPX HSPA8 ICAM2 ID4 IFI27 IFI6 IFIT1 IFITM1 IL1RAP JPT1 KLK6
LAMP5 LDHA LGALS3BP LIPA LIPT1 LPAR1 LPAR6 LPL LSM5 LSM7 LXN LY86 LYPD1 LYPLA1 MAST4 MATN2 MCM6 MCUR1 METTL18 MMD MPZL2 MRPL15 MRPS35 MT1E MX2
NAT1 NDUFAB1 NDUFB5 NEFH NEK3 NFU1 NMI NPY1R NQO2 NREP NSA2 NSG1 NUP85 NXT1 NXT2 OAS1 OLFML3 OPHN1 PCK1 PCLAF PCNA PCOLCE PDCD10 PDPN PFDN4
PHLDA1 PIEZO2 PIGF PLAC8 PLAT PLK1 PLN PLP1 PLSCR4 PMP2 PNO1 POLE2 POP5 PPBP PPIF PRDX2 PRDX4 PSMA3 PSMA6 PSMB8 PSMD10 PSMD4 PTPRZ1 RARRES2 RBM7
RBP1 RELN RET RFC4 RIDA RPA3 RPL35 RPL36 RPP40 RPS4Y1 S100A4 S100A8 S100A9 S100B S100P SACS SAMSN1 SAR1B SATB2 SCRG1 SDHD SELL SERPINA1 SERPINF1 SLC30A1
SLC35A5 SLC4A4 SLPI SMC1A SMYD2 SMYD3 SNAP25 SNRNP25 SNRPG SNUPN SOCS5 SORBS1 SPARC SPINK1 SPOCK2 SPON1 SPON2 SPP1 SPRY1 SRPX2 ST6GAL1 STK17A TEFM TFRC THBS1
THBS2 TIMM8B TIMM9 TMEM126B TMEM258 TMEM33 TRIM14 TSPAN7 TSPAN8 TTC1 TXN TXNDC9 TXNL1 TYROBP UCHL3 UCK2 UQCR11 USP6NL VSNL1 XAF1 ZIC1 ZNF329 ZNF586 ZNF593

Down-regulated or lower (245):
ACADVL, ACO1, ACSL1, ACTN1, ACTN4, ADAMDEC1, ADGRE1, AHCYL1, ALCAM, ALDH1A1, ALDH2, ALDH6A1, AMOTL2, ANO1, ANXA3, APLP2, APOL1, APOL3, APP, ARG2, ARL8B, ARMCX2, ARNT2, ATP2B1, AZGP1,
BCL7A, BIK, BLNK, BMP2, BTG1, CBX6, CCN2, CCND1, CD19, CD40, CD44, CD72, CD74, CD79A, CDH13, CDKN1A, CDS1, CEP70, CFAP298, CFD, CIAO3, CLCA2, CLEC10A, CLGN, COG7,
COL4A3, COL4A5, COL9A2, CPE, CPM, CRISP3, CRYBG3, CSGALNACT1, CTBP2, CXCL10, CXCL9, CYP1B1, DGKD, DNAJA3, DNMBP, DRAM1, DSE, DUOX2, DUSP1, DYNC1LI2, E2F2, EDEM1, EFHC1, EFHD1, EFNB2,
EIF1AY, EIF3A, EIF4G3, EPHA4, EPHX1, ERBB4, EREG, EXT1, FAM171A1, FKBP1A, FKBP4, FOLR1, FOXC1, FOXE1, FUCA1, FURIN, FXYD2, GABRP, GADD45A, GALC, GALNT7, GDF15, GEM, GLS, GNA11,
GPNMB, GSDME, GSN, GTF3C1, HEBP1, HLA-DQA1, HPN, ICAM1, IDO1, IFT122, IFT57, IKBKE, IL4R, INSR, IRS2, IRX5, ITGB1, ITPR1, JAG1, KLF9, KRT81, KYNU, LDOC1, LONP1, LY75,
MAD1L1, MAGEA6, MAP7, MCTP1, MLPH, MTCL1, MYB, MYH9, MYO1E, MYO5C, MYO6, MYOF, NBEA, NDRG1, NFATC3, NPC1, NPC2, NTRK2, NUCB1, NUMA1, NUPR1, ORC1, OS9, P4HB, PAK3,
PALM, PAPSS1, PAPSS2, PAWR, PAX5, PBX3, PBXIP1, PCDH9, PCLO, PDE10A, PDE2A, PDE8B, PDP1, PDXDC1, PFKL, PFKM, PLA2G7, PLD3, PLPP3, PLXNB1, PLXNB2, PMEPA1, PPME1, PPOX, PRKCZ,
PRSS21, PSAP, PTGER4, QDPR, RAB13, RASGRP1, RBM47, RNF167, RRAS, SAT1, SCGB1D2, SCPEP1, SFRP1, SGK1, SH3BGRL, SH3GLB2, SHTN1, SIK1, SLC25A14, SLC38A1, SLC7A7, SMAD1, SMURF2, SND1, SOCS1,
SORBS2, SPINT2, SPOCK1, STAG3, STC1, STC2, SULT1C2, SUN1, SVIL, SYNE1, SYT17, TACC1, TBC1D9, TBL1X, TES, TESMIN, TGFA, TGFBI, TGM2, THOC2, TLR4, TM9SF3, TNIK, TPD52, TPD52L1,
TPSAB1, TPSB2, TRIB1, TRIB3, TRPM4, TSPAN4, TUFT1, TYMP, UBAP2, UPK1B, VEGFA, VTCN1, WDR13, WEE1, WWC1, XPNPEP1, ZBTB38, ZDHHC11, ZNF768, ZNF91

Gene list: Milnacipran
